Organism: Homo sapiens
Source: Enrichr library LINCS L1000 Chem Pert
Set type: genes differentially expressed after treatment with a drug or compound
Resource: https://clue.io/

Up-regulated or higher (42):
ADK, AKAP13, ALOX5AP, AMACR, AOX1, APOE, ARSD, BCL7C, BCLAF1, BHLHE40, CAPN10, CCL25, CCND2, CFH, CLEC4A, DLEC1, DOCK9, EI24, ESR1, ETV2, FERMT2, FOSL2, GREM2, GYS1, H2BC8,
HEMK1, HIGD1B, HIGD2A, JPT2, MVB12B, NABP1, NPHP4, NVL, OGFRL1, PKP3, PNP, PPP2R5D, RAD50, TAF1A, TBXA2R, TM4SF1, TMCO1

Down-regulated or lower (31):
OXCT1, SSTR3, ASGR2, PLP1, HROB, GUCY1A2, CYP2D6, PTPRC, PLXNA1, DAXX, CD86, SIKE1, RFPL2, PTPRK, SLC22A1, RPS6KA1, SLC29A1, GFI1B, PLSCR2, RNASEH2A, ALOX12B, GMIP, FKBP4, CHD7, SPINK2,
TIMM17B, ALOX12, CDK16, SMYD3, STAT5B, ACOT13

Gene set: CPC020 MCF7 24H-mercaptopurine-10.0
